Silenced gene: ATG14
Species: Homo sapiens
Database: CM4AI KOLF21J CRISPRi Gene Perturbation Atlas, Harmonizome

Up-regulated genes (242):
ACAT1, ACE2, ACOX2, ADAM2, ADGRD2, ADGRG3, ADRA1B, AJM1, AKAP3, AMBP, ANGPT4, ANKRD22, ANKRD63, APOH, ARHGDIG, ASCL3, ATOH7, ATP6V1F, ATP6V1G2, BICRA, BNIP5, BPIFB1, BTN2A2, C16orf86, C1orf159,
C1orf185, C2orf78, C5AR2, C6orf118, CACNG2, CACNG3, CADPS, CAPS, CDC14A, CEL, CELA3A, CEP131, CERK, CFAP47, CHERP, CHMP7, CIMAP1D, CIMIP1, CKAP2L, CNTNAP3B, COL6A2, COL6A5, COXFA4L2, CRHR1, CRNKL1,
CSMD3, CXorf58, CYP2F1, DAP, DBH, DDX43, DIRAS3, DLL1, DOC2B, DOK3, DPRX, DRGX, ELAVL4, EMC1, ERFE, ERVW-1, ETV2, EXOC1L, EXTL1, FAM120A, FAM167A, FAM9C, FCGR2A, FCMR, FGF21,
FGFBP1, FLI1, FLT3, FMO3, FMR1, FNDC11, FOXR1, FUBP1, FYB1, FYCO1, GAPDH, GBA2, GBE1, GDPD3, GFAP, GGN, GJA10, GK3, GNG5B, GPR149, GPR26, GPR61, GPT, GUCY1A1, H2BC3,
H4C14, H4C9, HAMP, HSPA1L, IGIP, JPH2, KCNA7, KCNAB3, KCNK5, KCNRG, KIF2B, KLK4, KLK6, KLK7, KLRF2, KMO, LANCL3, LGALS4, LLGL2, LOC122539214, LPAR5, LPIN3, LRRC15, LRRC61, LSM12,
LY6S, LYL1, MAGEA1, MAGED4, MCCD1, MCM3, MIP, MRPL53, MUC20, MUSTN1, MVP, MYBPC2, MYH13, MYOZ2, NIPAL4, NIPSNAP3B, NPNT, NR4A2, NR5A1, NRP1, NSUN2, NTF4, NTRK2, OPN3, OPN5,
OPTC, OR51B5, OTUD6A, P2RX2, PADI1, PAPOLB, PAX7, PCDH12, PENK, PGM5, PITX2, PKDREJ, PKP1, PPM1A, PPP1R27, PRG2, PRMT1, PROC, PRR14, PRR15L, PRSS51, PTHLH, PTK2B, RASL11A, RD3,
RHBDL1, RMDN3, RNF222, RNF39, RNF7, RNLS, RPS26, RYR2, S100A1, SCGN, SCPPPQ1, SCYL3, SEC61G, SEMA3D, SFRP4, SHE, SIX2, SLC22A7, SLC25A2, SLC28A3, SLC2A1, SLC75A1, SMYD1, SPACDR, SPEGNB,
SPHK1, SPINK9, SQOR, SRRM5, SSTR1, STARD3NL, STING1, STX11, TACR3, TEX29, TF, TGM1, TMEM127, TMEM190, TMEM31, TMOD4, TMPRSS6, TNFRSF9, TP53AIP1, TPSB2, TREX2, TRIM13, TRPM5, TTBK1, TUBA4A,
UBXN4, UHRF1, URAD, VPREB3, VSIG10L2, VSTM1, WFDC10A, YPEL4, ZBTB16, ZC3H11C, ZC3H12D, ZC3H15, ZEB1, ZMYND12, ZNF222, ZNF575, ZNF662
